Gene set: CPC007 A375 6H-BRD-K58679021-10.0
Species: Homo sapiens
Database: Enrichr library LINCS L1000 Chem Pert
Set type: genes differentially expressed after treatment with a drug or compound
Resource: https://clue.io/

Up-regulated or higher (48):
AFF1 ALDH18A1 ANKRD2 AREG ARHGAP25 ASPH ATP6V0E2 BCL7B CAND1 CCDC81 CCNB2 CIB2 DCLK1 DPT DR1 DSP DTNA DUSP3 EDA2R ELK4 GNA11 GUCY1B1 KIAA0753 KRT5 NFIL3
NPM1 NRSN2 NRTN OLFML2B PLXNA1 PLXNB1 POP5 PPP1R14B PRKAR1A PSMA2 PUS7L RFPL2 RFX1 RNASEH2A SIKE1 SLC22A1 SLC30A10 SNAP25 SOD2 SPINK2 SPPL2B WSB2 ZNF232

Down-regulated or lower (19):
- ASGR1 (asialoglycoprotein receptor 1)
- BAMBI (BMP and activin membrane bound inhibitor)
- CDC40 (cell division cycle 40)
- CINP (cyclin dependent kinase 2 interacting protein)
- COASY (Coenzyme A synthase)
- CYLD (CYLD lysine 63 deubiquitinase)
- DBP (D-box binding PAR bZIP transcription factor)
- FKBP14 (FKBP prolyl isomerase 14)
- GINS3 (GINS complex subunit 3)
- GRIA3 (glutamate ionotropic receptor AMPA type subunit 3)
- ITCH (itchy E3 ubiquitin protein ligase)
- MLEC (malectin)
- NOP14-AS1 (NOP14 antisense RNA 1)
- NPRL3 (NPR3 like, GATOR1 complex subunit)
- PHGDH (phosphoglycerate dehydrogenase)
- SLC27A3 (solute carrier family 27 member 3)
- SOS2 (SOS Ras/Rho guanine nucleotide exchange factor 2)
- TDRD3 (tudor domain containing 3)
- TUBB6 (tubulin beta 6 class V)
